Organism: Homo sapiens
Source: Enrichr library Old CMAP
Set type: genes differentially expressed after treatment with a drug or compound
Resource: http://www.broadinstitute.org/cmap/

Up-regulated or higher (100):
ACAA2, ALKBH4, ALPK1, AMT, APOC4, ATAT1, ATG13, BABAM2, BRD4, CBL, CD37, CHD1L, COX15, CPTP, DDAH2, DHODH, DIDO1, DNAJC10, EEIG1, EHD1, EMC1, ENOX2, FAM106A, FAM3A, FCHO1,
FGF4, FLI1, FN1, FURIN, GADD45B, GDF11, GFOD2, GPSM2, GRK3, GSDMD, GTF3C1, HFE, HP1BP3, HTT, IDS, IFITM3, ITSN1, KANK1, KIR2DS1, LAIR1, LILRB1, LOC100289420, LTN1, LY6E, MBD3,
MOB3B, MXD4, NINJ2, NOP16, NPAP1, NPHP4, NR6A1, NTRK3, OVGP1, PARD3, PARG, PARP16, PCSK7, PECAM1, PHEX, PLEKHG3, PMS2P2, POLD4, PRF1, PRKAR1A, QPRT, QTRT1, RAB3A, RALGAPB, RAP1GAP,
RERE, RHBDD3, RIN3, RPL31, RRBP1, SAFB, SBNO2, SETD4, SH3PXD2A, SHARPIN, SLC23A2, SLC50A1, SLC8B1, SNAP25, SUGP1, TDRD3, TEDC2, THTPA, TNFSF13, TRD, TTC23, U2AF2, WDR13, ZKSCAN5, ZNF783

Down-regulated or lower (100):
SELENOF, ACSL5, ACTR6, AGL, ALS2CL, ANKRD10, ANXA6, AP1AR, ARMCX3, ARMCX5, ATAD2B, ATF1, ATXN2, BCCIP, BRCA1, CENPQ, CETN3, COMMD8, CPOX, CSGALNACT2, DCP2, DCTN4, DENND1B, DMTF1, DNAAF2,
DNAJB14, DPF2, DPYD, DSN1, EHD4, ERF, GCLM, GMCL1, GTF2IRD1, GUSBP3, H2AZ1, HDAC4, HIRA, INO80D, KIFC1, KTN1, LOC285830, LRRC40, LYZ, MAD2L1, MIS18BP1, MRPL19, MRPS15, MSH2, MYO9A,
NDC80, NFE2L2, NIP7, NPC2, NPM3, NSL1, NUCB2, OAT, OGFRL1, OXR1, PAQR3, PCNA, PEX12, PIK3R5, PNPO, PPP1CC, PPP2R5E, PRELID3B, RANBP6, RAP1A, REPIN1, RFWD3, RPRD1A, RPRD2, RPS17P5,
SAMSN1, SCRIB, SERINC1, SH2B3, SNX10, SP3, STXBP3, SUPT5H, TAF15, TAOK1, TFB2M, TMEM106B, TMEM123, TMEM135, TMEM184C, TTF2, UBE3C, UBXN2B, USPL1, WDR3, ZNF146, ZNF217, ZNF264, ZNF443, ZNF85

Gene list: hexamethonium bromide-1982
